Set: LJP009 PC3 24H-sunitinib-10
Species: Homo sapiens
Database: Enrichr library LINCS L1000 Chem Pert
Set type: genes differentially expressed after treatment with a drug or compound
Resource: https://clue.io/

Up-regulated or higher (82):
ADGRA3, AMFR, ANKRD27, AURKA, BAG2, CCN1, CCN2, CCND2, CD55, CHIC2, CKB, CSRP1, CXCL1, CXCL13, CXCL2, CXCL3, CXCR4, DAPK1, DLC1, DLK1, DNAJB6, ELMO1, ELOVL5, EPCAM, FBN2,
FGFR3, FOXO1, FZD5, GAL, GATA3, GLIPR1, HACD1, IL6, IRS2, KAZN, KCNK1, KCNN2, KIF20A, KLHDC10, KPNA2, KRT17, LAMP1, LAPTM4B, MAGEA3, MAGEA6, MFAP3L, MICALL1, MT1E, MT1F, MT1G,
MT1M, MYBL2, NEBL, NEFL, NFE2L2, NOTCH1, NPY1R, PACSIN3, PIEZO1, PLK1, PODXL, POU4F1, PPM1H, PROM1, RCAN1, REXO2, RRS1, SATB2, SERINC5, SERPINA5, SIK1, SLC39A14, SLC39A8, SLC7A1, SLC7A5,
STAR, STXBP1, TAGLN, TCF3, THBS1, UGCG, YLPM1

Down-regulated or lower (125):
ADAM28, ADH1B, ADM, AHR, AKR1B10, AKR1C1, AKR1C2, AKR1C3, AKR7A2, ALDH2, ALDH3A1, ALDH3A2, ASPH, AZGP1, BEX4, BLNK, C1orf54, CA12, CAMK2N1, CCNE2, CD58, CDK1, CFB, CFH, CHI3L1,
COL1A2, COL3A1, COL6A1, CP, CRIP1, CSTA, CTSK, CXCL14, DIPK1A, DPP4, DPYD, DUSP6, DYNLT3, ECHDC2, ETV1, FAM162A, FIS1, FOXF1, G0S2, GALNT6, GAS7, GNPDA1, GPX2, GRB10, GSPT2,
GSTT1, GUCY1A1, H1-0, H4C3, HLTF, HMGA2, HOXB2, HPGD, HSPA1A, IFI44, IGFBP2, IL1R1, IPO13, LGALS4, LONP2, MAB21L1, MAGED1, MCM2, MCM5, MCM6, MDK, MEIS1, MMD, MTMR11, MXRA5,
NET1, PCLAF, PCNA, PCP4, PKIA, PLCXD1, PPIC, PPP1R3C, PRKAR2B, PTGIS, PTGS1, PTPRO, RAB13, RAD9A, REEP1, RFC2, RNASE4, RRM2, S100A14, S100A4, S100A8, SCGB2A1, SCGB2A2, SEL1L3, SELENBP1,
SELENOP, SLC2A10, SOX11, SPINK1, SPINK5, SPON2, STAT3, STEAP1, THBS2, TMEM45A, TMPRSS4, TOMM70, TOP2A, TOPBP1, TP53TG1, TRIB1, TRIM16, UBE2A, UBE2C, UCP2, WNT5A, WWTR1, ZKSCAN1, ZNF395, ZWINT
